Set: BC-53-HT63_0.01uM
Species: Homo sapiens
Database: Harmonizome dataset NIBR DRUG-seq U2OS MoA Box Gene Expression Profiles
Description: Dose=0.01uM, Olomoucine, CDK1 Inhibitors;Inhibitors of Signal Transduction Pathways;CDK2 Inhibitors;CDK5 Inhibitors targeting CDK1, CDK2, CDK5 (Novartis, 4592)
Link: https://pubchem.ncbi.nlm.nih.gov/compound/4592
Set type: drug perturbation
Association: gene-drug perturbation associations by differential expression of gene following drug perturbation
Measurement: gene expression by RNA-seq

Increased expression (72):
APRT FBXW5 RPS15 RPLP2 ROMO1 RPL37A LAMTOR4 CST3 APEH COX8A UBC NAA10 COX5B SNRPD2 CD300LB LMNA RPS5 POLR2E PPDPF BUD31 AP2S1 NDUFB10 NDUFA11 MFGE8 POP5
RPS14 TIMP1 DENND10 SNRPB FAU PSMB6 YDJC RPL18 RPS27 ATOX1 KRT18 NDUFA3 SSNA1 ARF6 RPS16 RPL28 MLF2 RPL15 DNLZ SNX8 GNA12 LCE1C RPL18A EIF5AL1 TBCB
NDUFV1 NDUFB7 C12orf57 HSD17B10 TSTD1 PLEKHJ1 SEC61A1 SCAND1 BCL7C CIB1 PSMD1 SCN4A HMGA1 PPP1CA VAMP5 TMEM109 POLR2L MYL12B MYH7 MFAP2 MAP7D1 TAGLN2

Decreased expression (16):
PABPC4, MAGED1, SRSF9, HNRNPAB, PRKAR2A, SF1, EID1, MCM3, ARPC2, DNAJC5, TARDBP, MAGEA4, PRAME, HACD3, NUP214, CYB5D2
